Gene list: CLK2
Species: Homo sapiens
Database: Harmonizome dataset LINCS L1000 CMAP CRISPR Knockout Consensus Signatures
Description: CDC-like kinase 2. This gene encodes a dual specificity protein kinase that phosphorylates serine/threonine and tyrosine-containing substrates. Activity of this protein regulates serine- and arginine-rich (SR) proteins of the spliceosomal complex, thereby influencing alternative transcript splicing. Chromosomal translocations have been characterized between this locus and the PAFAH1B3 (platelet-activating factor acetylhydrolase 1b, catalytic subunit 3 (29kDa)) gene on chromosome 19, resulting in the production of a fusion protein. Note that this gene is distinct from the TELO2 gene (GeneID:9894), which shares the CLK2 alias, but encodes a protein that is involved in telomere length regulation. There is a pseudogene for this gene on chromosome 7. Alternative splicing results in multiple transcript variants. [provided by RefSeq, Jun 2014] (NCBI Entrez Gene Database, 1196)
Link: https://ncbi.nlm.nih.gov/gene/1196
Set type: gene perturbation
Association: gene-gene associations by differential expression of gene A following perturbation of gene B
Measurement: gene expression by L1000 assay

Increased expression (250):
PCNA, S100P, MAP7, BAMBI, SLC44A4, FXYD3, RPS4Y1, IFI27, CSTA, GREM1, BASP1, IFI6, SERPINB5, MSMB, CAMK2N1, EPCAM, SIK1, SAT1, LXN, COL10A1, HMGA1, PIP5K1B, MNAT1, TOX3, PPP3CA,
GMDS, S100A8, EIF1AY, TRIM22, EAF2, ACP5, CHST15, CLC, ACKR3, CDKN1A, GRB7, HBD, ALCAM, CEACAM5, UPK1B, TSPAN1, CPS1, IFITM1, ZMAT3, CDH1, ECM1, IL1RN, VNN1, IFIT1, KDM5D,
RPS27L, CXADR, SDC1, TFF1, COL11A1, OAS2, SH3BP4, COG7, SUGCT, GALNT3, AOC1, IVNS1ABP, AQP3, DSP, KRT23, TSPAN8, F5, PLXNC1, IRF7, PPBP, RSAD2, ATOX1, MMP12, CTBP2, ESRP1,
NEBL, RPS6KA1, CYFIP2, DNAJC15, BCL2A1, BPHL, ISG15, LCN2, SPINT2, HTRA1, GRN, CST1, TAP1, MYRF, INHBA, KRT7, CSTB, SLAMF7, SNHG32, SH3YL1, ACTN1, VCAM1, GSTZ1, STOM, TRIP6,
MPHOSPH8, MMP10, JAG1, CA2, RAB25, MCOLN1, CLDN3, SLC25A13, CAB39, GPR137B, CYP4A11, OPTN, COL7A1, GM2A, STAT1, KLF4, QPCT, PLAU, MAST4, BHLHE41, GPX1, RUNX3, AHCY, SPARC, TRIB2,
RGS10, KRT6A, AVPI1, GSTO1, PTK6, SLC14A1, VNN2, CAPN3, OSBPL10, EPYC, PUF60, OAT, AGTR1, CUTA, AMACR, DNAJC12, CXCL3, SLC15A2, DUSP3, CRIP1, FZD5, G6PC1, MBOAT2, MX2, FDXR,
NQO2, DDX3Y, ARG1, SLC27A2, ELF3, SLC6A14, RASSF2, SCGB2A2, NEDD9, PTGES, NT5E, TBX3, CALB1, CTSK, MX1, PSMB9, IMPDH2, LIG1, MRPS16, TCN1, AMIGO2, CD36, SERPINI1, OAS3, AKR1C3,
QDPR, ZDHHC11, TACSTD2, BIK, MLPH, FRMD4B, G3BP1, ADM, CREB3L1, VOPP1, KLK10, HERC6, TUFT1, IFI44L, H2AC6, CXCL1, IL20RA, KYNU, CXCL13, S100A14, ATP7B, STX7, MISP, CTSV, PBLD,
S100A12, MUC5AC, THBS2, BANK1, MSRB2, TRIM14, LYPD3, HLA-B, IER5, ITM2C, TPM2, ATP6V1G1, NFE2L2, MMP1, FRAT2, P4HA1, TMPRSS4, HEXB, DKK3, GALNT7, SLC38A2, PPA1, CXCL9, MFAP3L, ALDOB,
GSN, CRYL1, CRELD2, DYNLL1, RAPGEF2, RAB11FIP1, DACH1, USH1C, PLA2G7, SLC1A1, PTP4A1, PRG2, HSD17B8, DPEP1, TUBB2A, ANXA3, CLCN3, LYZ, RARRES1, GBA3, SLIRP, TYMS, MAP2K3, AHSP, PAK1

Decreased expression (248):
PEG10, GPC3, MGP, CHI3L1, XIC, PLA2G2A, MT1M, MEIS2, LCP1, MAGEA3, RHOBTB3, SLIT2, P3H2, BEX1, ADGRL2, FGG, CHI3L2, ALDH1A2, MEOX2, RTN1, MMP2, PIGB, NPTX2, CDKN2C, SLC38A1,
UCHL1, SPINK1, LAMA4, SFRP1, MATN2, THBS4, FZD2, SERPINA3, NEFM, TM4SF1, DPYD, KIF20A, TTN, ANK2, DDR2, FBLN1, SPARCL1, KIF14, ZNF22, AGT, ZFPM2, ELN, MT1E, ANKRD10, STMN2,
MFAP4, CNN3, TWIST1, MAGEA12, LEF1, VSIG4, APOD, NIBAN1, EFEMP1, POLR2D, AGPAT5, CYP4B1, NCAM1, TRIB3, PCP4, SLC35G2, SOX11, CRYAB, PSRC1, KIF23, ACKR1, ZEB1, TENM3, PTN, CAV1,
PITX3, SPRY1, TMSB15A, TGFBR3, ITM2A, NOTCH2, LOC283683, NAV3, F13A1, NBPF10, ACTC1, IGF2BP3, TMEM45A, FCGBP, CLDN5, HYOU1, DLK1, USP13, TMED5, APOB, OXA1L, PEG3, ADGRL3, SNX7, NUP160,
IFT57, PDZD2, GPM6B, CRABP2, SPC25, PENK, MAOB, ABHD3, SEPTIN6, STC2, CHRDL1, NIT1, EIF1AX, GAP43, USP3, SGCE, EMP3, COL14A1, FMOD, SNAP25, RECQL, OGN, PFN2, SERPINF1, TFPI2,
FGA, ATAD2, ARG2, RAD51AP1, ALB, PTGER4, MAOA, ANKRD11, DMD, DHRS2, ELOVL5, SLN, IGFBP6, PGC, ATP1A2, SNRPA1, NID1, ADGRG2, RIMS3, RNPS1, PMM2, CCL2, GABRE, SNX10, APOA1,
ZNF423, FAM110B, SERPINA1, CTSZ, TSPAN7, ASS1, PPP1R3C, SHCBP1, NMB, CD320, TUBB2B, ABCA3, ALOX5AP, CDH2, CDKN1B, RGL1, ISLR, FABP6, FRS2, NES, KCND3, GNA11, A2M, ID4, REEP1,
PPP2R5E, RGS16, PUDP, LAMA2, ARHGDIB, WWTR1, THSD7A, PALMD, NMNAT2, NKX2-1, ZBTB16, RXYLT1, CHEK1, MYO5C, RADX, ADIPOQ, DZIP1, GLS, SC5D, GLUL, MT3, GOLT1B, ALAS1, NNAT, IL13RA2,
NUPR1, RGCC, CIDEC, NFIB, CD93, DLAT, KCTD9, SVEP1, FMO2, NETO2, RUFY3, NSDHL, EFNA5, CALCA, APOA2, CACNA2D2, ASNS, MCFD2, SHOX2, FCER2, AFP, DYNC1LI2, SYNM, TMEM267, MB,
RELN, DBF4, CHKB, ABCA8, SNCG, TNS1, CPM, FHL1, PRPF8, PKIA, SIRT3, ORM1, CD99, C1R, SPRY2, SPP1, COL6A1, DIXDC1, MPPED2, SLC11A2, PCDH17, AZGP1, HSPB8
